Organism: Homo sapiens
Source: Harmonizome dataset Tahoe Therapeutics Tahoe 100M Perturbation Atlas
Set type: drug perturbation
Association: gene-drug perturbation associations by differential expression of gene following drug perturbation
Measurement: gene expression by RNA-seq

Increased expression (100):
ACSS2, HMGCS1, TMEM123, INPP4B, ZMYND8, GRB10, PGK1, ZNF292, FADS2, SCD, IL1RAPL2, TBL1XR1, SQLE, FASN, CYP51A1, BZW1, KIF16B, MDM2, FAM13A, CXCL8, HSPD1, ZBTB20, ZFP36L1, MSMO1, DNAJB6,
FDPS, ACACA, BMPR1A, SOD2, RESF1, TUG1, FDFT1, ITGB6, PBX1, PCBP2, CD46, KLHL24, MGAT4A, PDE4D, DUSP4, TAPBP, USP3, INSIG1, CNOT2, PTPRN2, EEIG1, VPS13C, RBPJ, KPNA5, CLDN4,
SF3B1, TTC3, MBNL2, SENP7, TMBIM6, CDC73, RAB18, ECT2, STT3B, GOLGA2, CEP170, HERC1, FBXO42, MVD, WWP1, IGFBP5, KRT8, SRP54, VIM, TUBB, PRELID2, TMEM135, CPEB3, APOLD1, BRWD1,
GUCY1A2, PTPN13, TRPS1, B3GNT2, SLC35A3, TMEM41B, PALS1, HSPA5, SLMAP, MAML3, SLC2A10, GMPS, BCAM, PHKB, RUNX2, HSD17B12, ENO1, CARD16, LPIN1, IKZF2, CRABP2, HDAC9, GARS1, GUCY1A1, PTBP3

Decreased expression (100):
RPL19 RPL23 CDK12 CLTC ITGA2 EXT1 GAPDH MT2A VMP1 FNDC3A STAT1 KIAA1217 PHLDB2 SRCIN1 ACTG1 MCL1 LUC7L3 RPS6KA3 SLC38A1 NTN4 CDH15 YWHAB ITCH FBXL20 MYH9
RAB22A TSC22D2 ABCC3 SERPINA3 DUSP16 NAMPT IFI6 TRPC4AP KTN1 DOCK5 NCOA3 ADARB1 SET B2M TRIO RNF19A PDLIM5 TPT1 RAB7A S100A8 ITGB1 S100A9 APP PARP14 NRIP1
OSMR HSPA8 CD55 EPAS1 NDRG1 MYO1B RPS3 ARID5B HNRNPC ELL2 TAX1BP1 NEDD4L CREB5 ASCC3 CTNND1 CEMIP2 VAPB DSPP ANKRD12 ITGA3 RPS2 PMEPA1 CAB39 PFDN4 BAZ1A
VCP CLIP1 PRRC2C PPP6R3 RBM39 ZSWIM6 SEPTIN9 SLFN5 ADAR CSNK1A1 TXNRD1 LRRFIP1 SP100 PRR11 RPS8 RPL12 PSMB3 PTMA ZNFX1 PPFIA1 SLC7A2 INSR UBE2H CALM1 ERBB2

Gene list: Benproperine (phosphate)_BT-474
Benproperine (phosphate) perturbation in BT-474 cell line (Tahoe Therapeutics)
